Set: DNAJC4
Species: Homo sapiens
Database: Harmonizome dataset CM4AI KOLF21J CRISPRi Gene Perturbation Atlas
Description: DnaJ (Hsp40) homolog, subfamily C, member 4.  (NCBI Entrez Gene Database, 3338)
Set type: gene perturbation
Association: gene-gene perturbation associations by differential expression of gene A following perturbation of gene B
Measurement: gene expression by RNA-seq

Increased expression (167):
AIRE, NXPH3, SPAM1, RXFP4, GPR55, FAM180A, ALB, CD6, P2RY2, ACR, MEP1A, CES1, FRMD7, LIPC, PRB4, TPTE, PIWIL1, BTC, DNASE1L3, MRC1, MPL, KCNE2, GNAT3, CXCL2, OTUD6A,
OR52E8, SHCBP1L, DIRAS3, SSTR4, TLX2, HSD3B2, KCNJ9, WT1, PGBDF, FOXA2, PRR4, TSPO2, SLC7A13, H1-6, HTD2, CABCOCO1, TEKTIP1, VXN, H2BC3, CFAP97D1, H1-8, TUBB8B, H3C13, C1orf232, WASH8P,
LITAFD, ERLN, OR56B2, ALDOB, ROPN1B, SAA2, FAM90A11, LRRC71, CSAG3, CLEC6A, UGT2B7, GPR37L1, XKR3, RAB3B, ADRB3, TRIM31, APOBEC3A, C20orf202, FRG2C, ACER1, AVPR1A, SPMAP2L, CHRNA10, PCDHGA2, GLYATL3,
TFAP2A, ZP2, TTC16, HLA-DQA1, PLEKHS1, HSPB7, TCF21, ACSM1, TRIM29, MAPK11, ADGRF4, NT5DC4, C3orf18, HHAT, CH25H, DRD2, TTC9B, CGB7, TREH, KCNF1, NPFFR1, SLC52A1, HMGCS2, TCAP, ISLR,
DEFB107B, KCNS1, RGCC, RGSL1, ZIM2, GH1, SGCA, IFNK, BPIFC, WNT2, PPP1R3A, NPY2R, ANXA8, HEPACAM, ZC3H11B, TMEM52B, PRG2, MB, FCGR3B, KRTAP13-4, NPR3, EVI2A, SCIN, TEX35, ADAM18,
WFDC10A, GCM1, GCM2, CA5A, CYTH4, ANKRD1, GRAPL, UBD, LRRC31, LYZL4, TESC, LHX5, LOX, STKLD1, ZMYND15, ZNF773, C4orf33, PIGQ, L1TD1, TNNI3, ADAMTS14, CHD6, WASHC4, FCHO1, CCNI2,
ALG6, CLDN14, SRI, SPMIP4, XKR5, ELAPOR1, CCSER2, TUBB, POLA2, ZNF319, PIGU, PANK1, CNN2, MED19, PLIN5, OXLD1, C1QTNF3

Decreased expression (113):
- SH3BGRL3 (SH3 domain binding glutamate rich protein like 3)
- TNMD (tenomodulin)
- CCNO (cyclin O)
- OR2A25 (olfactory receptor family 2 subfamily A member 25)
- COX7A1 (cytochrome c oxidase subunit 7A1)
- ITPKA (inositol-trisphosphate 3-kinase A)
- PHYHIPL (phytanoyl-CoA 2-hydroxylase interacting protein like)
- ITK (IL2 inducible T cell kinase)
- MIA (MIA SH3 domain containing)
- CACNG2 (calcium voltage-gated channel auxiliary subunit gamma 2)
- LGSN (lengsin, lens protein with glutamine synthetase domain)
- IL17B (interleukin 17B)
- NLRP3 (NLR family pyrin domain containing 3)
- RASL10A (RAS like family 10 member A)
- COLGALT1 (collagen beta(1-O)galactosyltransferase 1)
- CA10 (carbonic anhydrase 10 (inactive))
- KCNE3 (potassium voltage-gated channel subfamily E regulatory subunit 3)
- TRIM17 (tripartite motif containing 17)
- GMNC (geminin coiled-coil domain containing)
- RSPH6A (radial spoke head 6 homolog A)
- SLC26A4 (solute carrier family 26 member 4)
- OR52H1 (olfactory receptor family 52 subfamily H member 1)
- ALG1L2 (ALG1 chitobiosyldiphosphodolichol beta-mannosyltransferase like 2)
- PARP3 (poly(ADP-ribose) polymerase family member 3)
- NHERF1 (NHERF family PDZ scaffold protein 1)
- CLEC4C (C-type lectin domain family 4 member C)
- FAM209A (family with sequence similarity 209 member A)
- MEIS1 (Meis homeobox 1)
- MYADML2 (myeloid associated differentiation marker like 2)
- TEX46 (testis expressed 46)
- RAG1 (recombination activating 1)
- SERPINB8 (serpin family B member 8)
- PROC (protein C, inactivator of coagulation factors Va and VIIIa)
- CLEC18B (C-type lectin domain family 18 member B)
- GDPD4 (glycerophosphodiester phosphodiesterase domain containing 4)
- BHLHA15 (basic helix-loop-helix family member a15)
- LMX1A (LIM homeobox transcription factor 1 alpha)
- ADAM11 (ADAM metallopeptidase domain 11)
- BCO1 (beta-carotene oxygenase 1)
- C2CD4B (C2 calcium dependent domain containing 4B)
- TTC29 (tetratricopeptide repeat domain 29)
- LMO1 (LIM domain only 1)
- GJD3 (gap junction protein delta 3)
- TP53BP1 (tumor protein p53 binding protein 1)
- APOBEC2 (apolipoprotein B mRNA editing enzyme catalytic subunit 2)
- EPHB2 (EPH receptor B2)
- CALD1 (caldesmon 1)
- DDX52 (DExD-box helicase 52)
- ASPHD1 (aspartate beta-hydroxylase domain containing 1)
- FAM53A (family with sequence similarity 53 member A)
- GSDMB (gasdermin B)
- SOX13 (SRY-box transcription factor 13)
- JRK (Jrk helix-turn-helix protein)
- C2orf68 (chromosome 2 open reading frame 68)
- SUGT1 (SGT1 assembly cochaperone of MIS12 kinetochore complex)
- ZNF582 (zinc finger protein 582)
- MED4 (mediator complex subunit 4)
- ZNF195 (zinc finger protein 195)
- IFI27L2 (interferon alpha inducible protein 27 like 2)
- WTAP (WT1 associated protein)
- FLOT1 (flotillin 1)
- VPS4A (vacuolar protein sorting 4 homolog A)
- LAIR1 (leukocyte associated immunoglobulin like receptor 1)
- ARHGEF15 (Rho guanine nucleotide exchange factor 15)
- CR1L (complement C3b/C4b receptor 1 like)
- CST3 (cystatin C)
- SBSPON (somatomedin B and thrombospondin type 1 domain containing)
- NRTN (neurturin)
- GLS2 (glutaminase 2)
- DRC9 (dynein regulatory complex subunit 9)
- MMP25 (matrix metallopeptidase 25)
- TAC3 (tachykinin precursor 3)
- LAMP5 (lysosome associated membrane protein 5)
- SLC25A27 (solute carrier family 25 member 27)
- TMEM132D (transmembrane protein 132D)
- NIPSNAP3B (nipsnap homolog 3B)
- CDK18 (cyclin dependent kinase 18)
- ART4 (ADP-ribosyltransferase 4 (inactive) (Dombrock blood group))
- IL11RA (interleukin 11 receptor subunit alpha)
- A1CF (APOBEC1 complementation factor)
- ABCG8 (ATP binding cassette subfamily G member 8)
- OBSCN (obscurin, cytoskeletal calmodulin and titin-interacting RhoGEF)
- TRIB3 (tribbles pseudokinase 3)
- UQCR11 (ubiquinol-cytochrome c reductase, complex III subunit XI)
- ATG3 (autophagy related 3)
- SOS1 (SOS Ras/Rac guanine nucleotide exchange factor 1)
- MROH6 (maestro heat like repeat family member 6)
- EIF4EBP1 (eukaryotic translation initiation factor 4E binding protein 1)
- RCAN3 (regulator of calcineurin 3)
- RNF2 (ring finger protein 2)
- DHX8 (DEAH-box helicase 8)
- AASDHPPT (aminoadipate-semialdehyde dehydrogenase-phosphopantetheinyl transferase)
- C2orf42 (chromosome 2 open reading frame 42)
- KAT5 (lysine acetyltransferase 5)
- KIF23 (kinesin family member 23)
- FCRL5 (Fc receptor like 5)
- SGO1 (shugoshin 1)
- COX7A2L (cytochrome c oxidase subunit 7A2 like)
- FAM177A1 (family with sequence similarity 177 member A1)
- PDE8A (phosphodiesterase 8A)
- SEH1L (SEH1 like nucleoporin)
- TSPAN11 (tetraspanin 11)
- NPIPB12 (nuclear pore complex interacting protein family member B12)
- ZNF101 (zinc finger protein 101)
- TCEA1 (transcription elongation factor A1)
- CASZ1 (castor zinc finger 1)
- PABPC1L (poly(A) binding protein cytoplasmic 1 like)
- RRH (retinal pigment epithelium-derived rhodopsin homolog)
- TLR5 (toll like receptor 5)
- EIF4EBP2 (eukaryotic translation initiation factor 4E binding protein 2)
- PPP1R14B (protein phosphatase 1 regulatory inhibitor subunit 14B)
- HSPBAP1 (HSPB1 associated protein 1)
- COA5 (cytochrome c oxidase assembly factor 5)
